# CPC013 A549 6H-BRD-K23657553-10.0

Organism: Homo sapiens
Source: Enrichr library LINCS L1000 Chem Pert
Set type: genes differentially expressed after treatment with a drug or compound
Resource: https://clue.io/

Up-regulated or higher (72):
ASB4 FMO2 TMEM258 CCNB1 CGREF1 CIZ1 GRWD1 PMP22 MAN2B1 ARHGAP28 EPS8 BBS1 FAM193A ADGRB1 ASGR2 GBP2 GABRR2 FGFR2 ANGPT2 ARHGAP15 AMZ2 GYS1 BAHD1 BZW1 CCR3
NOTCH1 CXCR1 ECEL1 ATP6V0C ASAP1 H4C4 DENR PAX8 BLOC1S1 HERC6 RECK NFIL3 FANCE BTC BATF DLGAP4 DSG2 DHX29 CLDN7 CACNB1 ARL3 HNRNPH2 ATP2A3 NOC2L CDK10
ST3GAL5 GHRHR SPR DNAJC9 AMT ETV5 ATP9A CA12 CHD3 NPBWR2 NAXD HESX1 CLDN18 EXT2 ADRA1A HEMK1 APOO HCG4B CRNN CASP6 CLTA PGRMC1

Down-regulated or lower (110):
PTPN2 INPP4A DTNA NPR2 TIMM9 KBTBD11 SYNRG TAF6 ABCA5 RAB11FIP2 NPM3 PPAN OLFML2B PKLR IGFBP2 NOS2 GOLT1B ABCA6 CUL9 CCDC25 NPHS1 CXXC1 CCNC IMPDH1 KCNQ2
LPCAT4 DNAJB2 CASP1 ZNF83 RPA2 ADK TGM2 PDIA6 CXCR5 PPFIBP2 NR0B2 NPY MLNR TRAM2 TFEB IGHMBP2 SYTL2 PGRMC1 PPP1R14B CHML GATM PTGES DDX27 GAPVD1 ANK1
NPM1 LMO4 GPD2 CPNE3 IGFBP1 CTNNAL1 KIFC3 HAVCR1 PPIA NMT1 HSPG2 ALDH3A2 ATF1 NRP1 WFDC8 TAPBPL PTPN21 CDC42 ITSN1 YRDC FRMPD4 CALU IL12A HUNK SPIDR
DLEC1 TCFL5 PRR14 ARL2BP SNTB2 SULT1E1 L1CAM KLHL9 CMPK1 IDH3B PRDM2 PPP1R14D LMF2 ADARB1 ACKR4 BNIP3 CTTN NPAS2 IBTK COX7B NFKBIE WDR7 MOG IL17RC KLHL26
EYA2 ATF5 ULBP1 KDM4A TM4SF1 USP7 MLN NOX4 GAPDH CRK
